# MGS565 Human mixed sex and age vast lat ISCU myopathy v healthy GSE48574

Organism: Homo sapiens
Source: Enrichr library SysMyo Muscle Gene Sets
Set type: genes differentially expressed in disease samples or models against controls
Resource: http://sys-myo.rhcloud.com/

Up-regulated or higher (210):
ABLIM3, AC009237.8, AC062017.1, ADA2, AF131216.5, ALDH1A3, ALOX5AP, ANK1, ANKRD6, APLNR, AQP1, ARHGDIB, ARHGEF9, ASNS, ASPA, ASS1, ATF5, BEX2, BEX3, BID, BTN3A3, C1orf115, C1QTNF9, CAHM, CAMK2N1,
CARD16, CBX4, CCR10, CD302, CDADC1, CDKN2B, CFAP68, CIB2, CLEC2L, CLGN, CLN8, COL15A1, COX20, CPA5, CPED1, CRYBG1, CRYL1, CRYM, CTD-2012K14.8, CTDSPL, CTHRC1, CYP11A1, DANCR, DCLK1, DGAT2,
DHRS11, DIRAS1, EBP, ECH1, EFS, ELAPOR2, EMCN, EML6, ETFB, EXTL1, EZR, FABP6, FAM149A, FAM229B, FGF21, FGF9, FHIT, FIBP, FNDC4, FXYD5, GALNT15, GDF15, GGTA1P, GHRL, GIMAP2,
GLT1D1, GMDS, GNG11, GNG7, GPR27, GPT2, GRB14, GREB1L, GSDME, HINT2, HMGCS2, HOXA7, HOXB-AS1, IDI2-AS1, IDNK, IL17RC, ITPKA, JAM2, KCTD12, LARP6, LDHB, LGALS3BP, LINC00467, LINC00844, LINC01023,
LNX1, LOXL1, LRRK1, LXN, MALRD1, MAN1B1-DT, MDH1, ME2, MIR1-1HG, MLPH, MOCOS, MRO, MRPL46, MRPL55, MSRB1, MYH10, MYH3, MYH6, MYL3, MYO16, MYO5C, NDUFAB1, NEURL1B, NINL, NIPAL3,
NME5, NRXN2, NUDT16L1, NUDT6, OAS1, OSBPL10, PAG1, PAX8-AS1, PCCB, PCK2, PDIA5, PDLIM1, PDSS2, PLA1A, PLA2G12A, PLAT, PPIL3, PPP1R16B, PRICKLE1, PRXL2A, PTGFRN, PXYLP1, QPRT, RADIL, RBP1,
RFLNB, RIN3, RNF187, RP1-292L20.3, RP11-111M22.3, RP11-166D19.1, RP11-432J24.5, RP11-486G15.2, RP11-517I3.2, RP11-798K23.5, RP11-999E24.3, RP13-20L14.1, RP4-613B23.1, SCRN1, SDSL, SEMA3B, SH2B3, SHANK3, SHMT2, SLC25A28, SLC26A9, SLC38A1, SLC40A1, SNHG19, SNX21,
SOHLH2, SPATA20, SPIN1, SPMIP6, SWI5, TANC1, TAX1BP3, TCEAL7, TCEAL8, TCEAL9, TENM2, TFPI2, TRUB2, TSPAN13, TST, UCP2, VWA5A, WWC3, ZFP82, ZFP90, ZNF211, ZNF329, ZNF418, ZNF514, ZNF521,
ZNF529, ZNF556, ZNF615, ZNF667, ZNF667-AS1, ZNF793, ZNF83, ZNF835, ZNF844, ZSCAN18

Study: GSE48574
